LJP009 A549 24H-GSK-1059615-0.37
Homo sapiens, Enrichr library LINCS L1000 Chem Pert

Set type: genes differentially expressed after treatment with a drug or compound
Resource: https://clue.io/

Up-regulated or higher (3):
EFEMP1 GNG11 NRGN

Down-regulated or lower (15):
- ASNS (asparagine synthetase (glutamine-hydrolyzing))
- CCL2 (C-C motif chemokine ligand 2)
- COL5A1 (collagen type V alpha 1 chain)
- CYP51A1 (cytochrome P450 family 51 subfamily A member 1)
- HMGCS1 (3-hydroxy-3-methylglutaryl-CoA synthase 1)
- KLK10 (kallikrein related peptidase 10)
- KRT17 (keratin 17)
- LCN2 (lipocalin 2)
- MAGEA3 (MAGE family member A3)
- MAGEA6 (MAGE family member A6)
- MME (membrane metalloendopeptidase)
- MYBPC1 (myosin binding protein C1)
- PSPH (phosphoserine phosphatase)
- S100A8 (S100 calcium binding protein A8)
- SERPINA1 (serpin family A member 1)
